# CPC008 HCC515 6H-ncgc00182388-01-10.0

Organism: Homo sapiens
Source: Enrichr library LINCS L1000 Chem Pert
Set type: genes differentially expressed after treatment with a drug or compound
Resource: https://clue.io/

Up-regulated or higher (51):
- CREBL2 (cAMP responsive element binding protein like 2)
- MRPL11 (mitochondrial ribosomal protein L11)
- IGHM (immunoglobulin heavy constant mu)
- NR0B1 (nuclear receptor subfamily 0 group B member 1)
- AKAP9 (A-kinase anchoring protein 9)
- TMEM258 (transmembrane protein 258)
- CEP76 (centrosomal protein 76)
- HSPH1 (heat shock protein family H (Hsp110) member 1)
- ERGIC3 (ERGIC and golgi 3)
- ARHGAP26 (Rho GTPase activating protein 26)
- NREP (neuronal regeneration related protein)
- INVS (inversin)
- CDHR1 (cadherin related family member 1)
- SH3BP5 (SH3 domain binding protein 5)
- RNF34 (ring finger protein 34)
- APBB2 (amyloid beta precursor protein binding family B member 2)
- CLN3 (CLN3 lysosomal/endosomal transmembrane protein, battenin)
- UTP14A (UTP14A small subunit processome component)
- DICER1 (dicer 1, ribonuclease III)
- ALX3 (ALX homeobox 3)
- SMC1A (structural maintenance of chromosomes 1A)
- ERLIN1 (ER lipid raft associated 1)
- ALDOB (aldolase, fructose-bisphosphate B)
- CASKIN2 (CASK interacting protein 2)
- BNC2 (basonuclin zinc finger protein 2)
- DTL (denticleless E3 ubiquitin protein ligase adapter)
- CEP97 (centrosomal protein 97)
- MELK (maternal embryonic leucine zipper kinase)
- ANKRD12 (ankyrin repeat domain 12)
- CD81 (CD81 molecule)
- LOXL1 (lysyl oxidase like 1)
- ERAP1 (endoplasmic reticulum aminopeptidase 1)
- NR0B2 (nuclear receptor subfamily 0 group B member 2)
- ABCA1 (ATP binding cassette subfamily A member 1)
- EP300 (EP300 lysine acetyltransferase)
- HTR5A (5-hydroxytryptamine receptor 5A)
- CPD (carboxypeptidase D)
- PHGDH (phosphoglycerate dehydrogenase)
- HLTF (helicase like transcription factor)
- SYNGR3 (synaptogyrin 3)
- KIF18B (kinesin family member 18B)
- AASS (aminoadipate-semialdehyde synthase)
- POLD4 (DNA polymerase delta 4, accessory subunit)
- PTK2B (protein tyrosine kinase 2 beta)
- DEXI (Dexi homolog)
- PGM1 (phosphoglucomutase 1)
- BSPRY (B-box and SPRY domain containing)
- ABAT (4-aminobutyrate aminotransferase)
- BABAM2 (BRISC and BRCA1 A complex member 2)
- CCR9 (C-C motif chemokine receptor 9)
- ESR1 (estrogen receptor 1)

Down-regulated or lower (36):
- CTRB2 (chymotrypsinogen B2)
- IDH3A (isocitrate dehydrogenase (NAD(+)) 3 catalytic subunit alpha)
- CLEC7A (C-type lectin domain containing 7A)
- ENPP1 (ectonucleotide pyrophosphatase/phosphodiesterase 1)
- TEAD3 (TEA domain transcription factor 3)
- FAM53B (family with sequence similarity 53 member B)
- ASMT (acetylserotonin O-methyltransferase)
- APMAP (adipocyte plasma membrane associated protein)
- HLA-DRA (major histocompatibility complex, class II, DR alpha)
- CSGALNACT2 (chondroitin sulfate N-acetylgalactosaminyltransferase 2)
- RBCK1 (RANBP2-type and C3HC4-type zinc finger containing 1)
- NR2E3 (nuclear receptor subfamily 2 group E member 3)
- ARHGAP33 (Rho GTPase activating protein 33)
- IFNA14 (interferon alpha 14)
- PVR (PVR cell adhesion molecule)
- IFNA2 (interferon alpha 2)
- FAM234B (family with sequence similarity 234 member B)
- KNG1 (kininogen 1)
- P2RY2 (purinergic receptor P2Y2)
- ICAM1 (intercellular adhesion molecule 1)
- DLGAP1 (DLG associated protein 1)
- NT5DC2 (5'-nucleotidase domain containing 2)
- PIGF (phosphatidylinositol glycan anchor biosynthesis class F)
- DENR (density regulated re-initiation and release factor)
- GABBR2 (gamma-aminobutyric acid type B receptor subunit 2)
- TMEM230 (transmembrane protein 230)
- HBB (hemoglobin subunit beta)
- P2RY14 (purinergic receptor P2Y14)
- DNAJC6 (DnaJ heat shock protein family (Hsp40) member C6)
- DGCR6L (DiGeorge syndrome critical region gene 6 like)
- CGREF1 (cell growth regulator with EF-hand domain 1)
- EIF5A (eukaryotic translation initiation factor 5A)
- CDC14B (cell division cycle 14B)
- CDC14A (cell division cycle 14A)
- ALDH6A1 (aldehyde dehydrogenase 6 family member A1)
- ATP5MJ (ATP synthase membrane subunit j)
